Organism: Homo sapiens
Source: Harmonizome dataset Tahoe Therapeutics Tahoe 100M Perturbation Atlas
Set type: drug perturbation
Association: gene-drug perturbation associations by differential expression of gene following drug perturbation
Measurement: gene expression by RNA-seq

Increased expression (100):
TXNRD1, AKAP12, SMAD3, IGFBP3, RTN4, CEACAM1, HSPA8, EGFR, ETS1, ATP2B1, EZR, PABPC1, FTH1, DOCK5, RPS2, GREB1L, SRRM2, BCL2L1, SRGAP1, DSPP, LMTK2, SGMS2, PRRC2C, PIP4K2A, TGM2,
RUNX1, PALM2AKAP2, DCBLD2, SEPTIN9, EFNA5, H1-0, IL6ST, CAB39, ZBTB20, RPS12, CHST11, ASAP2, PHLDA1, RPS6, SLC38A2, WWC1, CD44, CAPN2, SAMD4A, EHBP1, TPI1, HSP90AB1, GDA, EXT1, TPM3,
BRD4, AHR, DUSP4, BCL9L, BRD2, HIVEP2, TLN1, MPRIP, RBBP6, CREBBP, EGR1, BICD1, WNK1, CAMK1D, MSN, EEF1A1, ASAP1, CORO1C, ATP2B4, GULP1, PCBP2, VMP1, KTN1, TIMP2, VPS13B,
MED13L, ARHGAP42, FSCN1, MBNL1, RIOK3, CFLAR, ERRFI1, LAMC1, PAPOLA, CDC42BPB, TRIO, BCAR3, UACA, CAPRIN2, FOSB, OAS3, SLC5A3, AREG, RNF213, TMED7, SMIM14, NAP1L1, KMT2E, SRRM1, BNIP3L

Decreased expression (100):
TMSB10, F3, TPT1, DHRS9, ITGB1, ARPC1A, BAIAP2L1, FLNB, KLK10, HSP90B1, LAMB3, CD55, VIM, TMBIM1, PGK1, ANXA2, ERO1A, UBC, RPL35A, LMO7, TPM4, POTEF, HNRNPA2B1, ACTG1, MBOAT2,
HMGA1, ESYT2, LDHA, ARPC2, SKAP2, GRB10, SF3B1, MORF4L2, SLC35F3, S100A10, S100A4, RPS24, S100A6, HSPA5, SQSTM1, SMURF1, GFPT1, LAMC2, FERMT1, CD2AP, PERP, ARPC1B, BIRC6, CAP1, PTMA,
TMEM165, SMC3, GPRC5A, CALU, KDM3A, SPDYA, RAD21, KRT18, FTL, RPS27A, ADAM9, ARF4, RPL34, P4HA1, IER3, PDLIM5, UBE2B, PTPRN2, NPC1, SLC2A1, CNOT2, RAB1A, FUT8, SEC31A, WSB1,
SLC25A36, RPLP1, FGD6, KCNK1, THBD, MYL12B, MYL12A, OSBPL3, SERPINB1, RPL11, MUC17, DIAPH2, COPA, KRT8, TAX1BP1, LIMA1, VEZT, FUS, EPCAM, PLS3, MYL6, GBE1, OPTN, EEF1B2, SOD2

Gene set: Idarubicin (hydrochloride)_AsPC-1
Idarubicin (hydrochloride) perturbation in AsPC-1 cell line (Tahoe Therapeutics)
